Organism: Homo sapiens
Source: Harmonizome dataset LINCS L1000 CMAP CRISPR Knockout Consensus Signatures
Set type: gene perturbation
Association: gene-gene associations by differential expression of gene A following perturbation of gene B
Measurement: gene expression by L1000 assay

Increased expression (249):
MAP7, TMEM158, PCP4, PRUNE2, RPS4Y1, PRKACB, MAP3K5, TPSAB1, S100A8, CXCL9, DEGS1, SLC38A1, TSPAN12, FST, SLC3A1, FASN, TGFB1, HS2ST1, CHI3L1, DACH1, DNAJC12, APMAP, CDC42EP3, CTNND1, ZBTB18,
GPM6A, NNMT, SLC25A14, MYB, RAPSN, DGKZ, PCSK1, PTK2B, INPP5A, PKM, EREG, SH3BGRL, PDZK1, CDC20, PON3, NPY, EFHD2, PSD3, DNMT3A, KCNS3, CDK8, IPO13, SLC1A1, DPYSL2, NVL,
CPB1, OSBPL8, CYFIP2, BASP1, CAMP, PRG2, SCGB1D2, KCND3, EML3, SERPINI1, PDLIM3, RAD23B, CLDN3, PXDC1, SLC37A4, VCAM1, HBD, SLCO4A1, NRGN, CTBP2, AKR1B1, MMP9, SLC7A5, PTMS, SERPINE2,
CHKB, CBFA2T3, PRPF4, STK26, INSM1, ZFP36L1, DKFZP586I1420, NPM3, TLN1, SPINK2, GRIA2, G6PD, CRYM, LDOC1, LRP2, TARP, SRGN, H2AZ1, OSBPL10, PAN2, ARHGAP22, ATP8A1, IPO9, MFHAS1, LMNB2,
EPHA4, PHACTR2, BMP4, ANKRD36, CLGN, H2AX, TNNT1, TNIK, ATXN10, INTS1, ARID1A, SLC27A5, RNASE2, CNR1, LGR4, TIMM22, AZGP1, ROCK2, PPA2, WASF1, GNG10, IDO1, RNF43, TRIM37, CYP39A1,
CHN2, LGALS1, TNC, TOX3, EXPH5, ADAMDEC1, REEP1, INSIG1, SIKE1, REG3A, CBR4, DEAF1, POLD2, CENPU, PRRC2A, S100A4, BTF3P11, TRAF5, ARHGAP29, GREM1, REG1B, PPP3CA, MMP1, RSBN1, BSG,
DDAH1, HPCAL1, PRKAR1A, TLK2, NETO2, MAD2L1, HMGB2, KLHDC3, PIEZO1, ZNF329, MTCL1, ZBTB20, LBR, MCM6, SREBF2, KAZN, BTBD2, AMACR, CEP70, TEX30, ITGB3BP, ADARB1, CXCL1, SORBS2, KDM5D,
MACROD1, SAMSN1, RAD21, IGFBP1, ABCA2, NUCB1, CBX5, DEFA5, GNA11, CENPT, SLC4A2, HTRA1, DNAJB14, SRP9, TFAM, PROM1, PPP1R14B, HAUS3, LIMD2, RTN2, LIMCH1, CACNA2D2, SPCS3, SPTSSA, KDELR2,
TARDBP, DPM3, VARS1, SMURF2, MIOS, HMGN4, GRK2, EFHC2, ZNF544, NUSAP1, ADAM9, MRPL12, CIT, HPN, PCYT2, CST7, FAM149A, MGAM, RNF115, KANK1, PDE10A, SLCO4C1, YKT6, ZNF580, FBXO28,
AGAP1, FXYD2, GINS1, PAX6, ALDH8A1, ZNF274, QPCT, GFAP, EPB41L4B, STAG3, FOXM1, PCCA, PMP22, CCDC47, CYP4F3, PERP, AGT, TPD52L1, TPM4, SMARCB1, SSX2IP, GALNT1, CREB1, VPREB3

Decreased expression (249):
IFI27, LGALS3BP, AKR1B10, IFIT3, IFIT1, PI3, H2AC6, ANXA1, SPINK1, EGR2, MAGEA3, ISG15, GPRC5A, IFI44L, ACTA2, SLPI, MX1, MX2, XIC, TRIM22, MUC5AC, SPRR3, MAL, XPO7, OXTR,
COL14A1, IFI6, OAS1, CYP4B1, OGN, ITIH5, OAS2, IGF1, SERPINA3, KRT14, DEFB1, CFI, KLK10, EIF5A, EIF2S3, STAT3, CHEK2, CLTB, MME, IFI16, ASAP1, C1S, BTG3, A2M, TSPAN8,
MXRA5, COG7, ALDH1A3, MAGEA12, BST2, LAMA2, CD93, MYBPC1, FXYD3, STEAP1, AKR1C2, KRT5, S100A7, SLC6A14, LGALS13, HOMER1, KLF6, IFI44, AKAP12, DKK1, JPT1, EMP1, SAMD9, EGFL6, RELB,
FMO2, MAGEA1, OLFML3, FABP4, TNFSF10, ZMAT3, SP110, SERPINA5, SFRP1, DHRS2, RNASET2, CDH1, SRPX, COL15A1, KRT17, ATF3, PCSK5, COL5A2, CXCL8, PRNP, ANO1, CTTN, BHLHE41, ABCG2, NID1,
ANXA2P2, ISLR, LY6D, KRT13, RSAD2, MT2A, LAMB3, BCAT1, SSPN, GAB2, TM9SF3, GCNT3, BEX1, ME2, CCN2, VCL, SELL, SLC16A1, THBS2, ENTPD1, ADAMTS5, SPRR2B, CDKN1A, IL1R2, SORD,
SRPX2, EPB41L3, MT1X, DCN, ATP6V1H, DRC9, CFH, MUC5B, TSPAN3, MAFB, PMAIP1, CRISPLD2, G0S2, HSPD1, TCTA, LUM, RBMS1, ABCA8, OASL, OXA1L, MT1E, LAMA4, MSX1, LHFPL6, SULT1C2,
LAMP3, TGFBR3, UBE2H, SERPINB3, RAB11FIP1, RBBP4, IL6ST, LCP1, HTR2B, SPRR1A, LMCD1, HSPA1A, KRT15, FN1, NOLC1, RARRES1, LAMA3, MCL1, CD53, FABP5, SEMA3G, SPTBN1, GLT8D2, SEMA3C, SRC,
LAMC2, ARHGEF6, ISG20, MYO1C, MCC, TUBB2A, IGF1R, MDK, STOM, DDX21, DEFB4A, KLK13, SPRR1B, IL1R1, NBR1, CDH3, PALMD, EGR1, PHACTR4, PHF11, KLK6, FMO1, PSCA, ATP6V1D, GBP2,
CRK, MAGED2, CSTB, CFD, MSMB, SERPINB4, CTSE, PLLP, ACTB, GIMAP4, CLIC5, STC2, ELF1, RALB, FXYD5, SLC16A2, CD248, MIA, AGPS, MED6, BCAS1, POPDC3, TGFB3, ERAP2, TSPAN31,
HSP90AB1, MFAP4, GPR137B, ZEB2, ELL2, ABHD4, RTP4, PLIN3, STXBP6, LY96, IRF9, HSP90AA1, CHRDL1, ARL14, CASP7, TWIST1, NDN, COL5A1, LRRFIP1, MIR22HG, ERGIC3, IGF2BP2, CXCL12, SPINK5

Gene set: NECTIN3
Link: https://ncbi.nlm.nih.gov/gene/25945
